GW-4064
Homo sapiens, Enrichr library LINCS L1000 Chem Pert Consensus Sigs

Set type: genes differentially expressed after treatment with a drug or compound
Resource: https://maayanlab.cloud/sigcom-lincs/#/Download

Up-regulated or higher (248):
ABHD2, ACKR1, ACSL1, ADA, ADH1B, ADIPOQ, AGR2, AIM2, AKR1B10, AKR1C1, AKR1C2, AKR1C3, ALDH1A1, ALDH2, ALDH3A1, ALDH5A1, ANK2, AOC3, AP1G2, APH1A, APOD, ARAP1, AREG, ASPH, ATP10B,
ATP6V1D, ATP8B1, AUTS2, AZGP1, BCAS1, C2CD2, CADM1, CAV1, CAV2, CBX1, CCL19, CCL21, CCNB1, CCNC, CCND1, CD38, CD82, CDC123, CDC45, CEACAM6, CEP170, CES1, CFD, CFH, CHEK1,
CHRDL1, CLDN5, CLIC3, CNOT7, COCH, COMMD3, COQ8A, CRABP1, CRNN, CRYAB, CRYBG1, CTSZ, CXCL10, CXCR4, CYB5B, CYP3A5, CYP4B1, DCLRE1C, DCN, DES, DKK1, DMAC2L, DMBT1, DPT, DVL3,
EIF2S3, EPHA3, EYA1, FABP4, FBLN1, FHL1, FKBP14, FMO2, FXYD3, G0S2, GAS2, GCNT3, GDE1, GLTP, GNAI1, GPC3, GPRC5A, GPX2, GPX3, GRK5, GSN, GSR, GSTP1, HACD3, HMBOX1,
HOXB2, HOXC10, HOXC6, HPGD, IFI27, IFI35, IFI44, IFI44L, IFI6, IFIT1, IFIT3, IGFBP5, IGFBP6, IKBKE, IL10RB, IL1RN, IL27RA, INTS7, IRF9, IRS1, ISG15, ITGA6, ITM2A, KDELR3, KHNYN,
KMO, LAMA2, LAMP3, LAP3, LDB3, LGALS3BP, LPAR6, LPL, LSM5, LTBP2, LTBP3, LTF, LUM, LY6D, LYRM2, MAGED1, MALL, MCM10, MED6, MFAP4, MGP, MS4A1, MSRB2, MUC5B, MX1,
MX2, MYBPC1, MYC, NDNF, NEBL, NFATC3, NIP7, NKX3-1, NME4, NNAT, NQO1, NR3C1, NSDHL, OAS1, OAS2, OAS3, OASL, OXA1L, P2RX5, PBK, PCOLCE2, PCYOX1, PDE3B, PFN2, PGC,
PGD, PIP, PITX1, PLA2G2A, PLAC8, PLCB4, PLCXD1, PLEK2, PLEKHB1, PLLP, POLD4, POPDC3, POU2AF1, PRELP, PRKCB, PRR15L, PRR4, RBBP4, RBP4, RELN, RNF128, RPP38, SAMD9, SCGB1A1, SELENBP1,
SEMA3C, SERPINA3, SFTPB, SGCD, SH3BGRL, SIM2, SKAP2, SLC67A1, SLC7A6, SLIT2, SLN, SMAD1, SNAPC3, SOX9, SPINK1, SPOP, SPTBN1, SRC, STATH, STEAP1, SUSD4, SYNM, TBX3, TF, TFF3,
TGFBR3, THBD, THBS4, TIMP3, TM4SF1, TNNC1, TNS1, TOX3, TRIM29, TSKU, TSPAN8, UBE2J1, UBQLN2, UCHL1, USP6NL, VASP, VPS72, VWF, WFDC1, XPO7, YIPF5, ZNF652, ZNF91

Down-regulated or lower (243):
ADAMTS3, ADD3, AGTR1, AHNAK, AKR7A2, AKR7A3, ALDH1L1, ALDH4A1, ALDH8A1, AMMECR1, ANGPT2, ANGPTL4, ANXA1, APMAP, AQP3, ARC, ARHGAP25, ARRB2, ASRGL1, ASS1, ATF5, ATP2B4, ATP5IF1, ATXN7, BASP1,
BBOX1, BMP7, BNIP3, BRINP3, BTBD3, CACNA2D3, CALB1, CAPRIN2, CASP10, CAST, CBS, CCDC47, CCND2, CD1E, CD44, CD55, CDH3, CDK17, CDKN1A, CDKN1B, CENPE, CES3, CHAC1, CHIC2, CLDN10,
CLEC11A, CLGN, CLIC4, CMTM6, COL11A1, COL18A1, COL9A2, CP, CPS1, CRHBP, CRYM, CSPP1, CSRP2, CTH, CTNNA2, CTSV, CX3CR1, CXADR, CXCL1, CXCL8, CYP2C8, DCLK1, DDIT4, DGKZ, DNAJA3,
DPM3, DPP4, DTNA, EFHD2, EMX2, ENPEP, EPHA4, EPYC, ESF1, ESM1, ESR1, ETNPPL, F13A1, FAM149A, FEM1B, FGFR3, FJX1, FOXG1, FSD1, FST, FZD5, GADD45A, GAL, GBA3, GFAP,
GLIPR1, GNAS, GNG10, GREB1, GREM1, GRIA2, GZMA, HEXB, HS3ST2, HSP90B1, HSPA6, IER5, IL10RA, IL6R, INHBA, IRS2, KCNJ16, KCNQ2, KHDRBS3, KLK5, KLK7, KRAS, LAPTM4B, LCN2, LLGL2,
MAMLD1, MAP2, MAP4K4, MAP7, MBOAT7, MCOLN1, MCUB, MDK, MEX3D, MGAM, MMP1, MMP10, MMP11, MNS1, MPPED2, MSLN, MUC16, NAMPT, NANOG, NECTIN3, NELL2, NEO1, NID2, NKG7, NPY1R,
NR2E1, NRGN, NTS, NVL, OAZ2, ODC1, OLFML2A, OLIG2, OSBPL10, PACSIN3, PAK1, PICALM, PIEZO1, PIK3CA, PLAT, PLEKHA5, PLSCR3, PLTP, PLXNC1, PPBP, PPM1E, PPP1R15A, PRKACB, PSAT1, PSMD6,
PTGER4, PTP4A1, PTPRE, RAD23B, RAMP1, RAPGEF4, RASGRP2, REN, RESF1, REXO2, RGS10, RGS2, RHOB, RNF167, S100A8, SALL1, SAMD4A, SCD5, SCG5, SCGB1D2, SCGB2A1, SGK1, SLC17A3, SLC25A13, SLC47A1,
SLC4A4, SLCO4C1, SLPI, SNAI2, SNAP25, SOD2, SOX17, SPINK2, SPON1, SPRY1, SPRY4, SRGN, STOM, SYT1, TACSTD2, TADA3, TAF15, TENM1, TFAP2C, TFPI2, TGFA, THY1, TLE1, TM6SF1, TMEM158,
TMOD1, TMSB15A, TRAF4, TRIB2, TRIM37, TSPAN12, TTYH1, TUBA1A, UBE2S, UBE3C, VCAM1, VEGFA, WLS, WT1, ZBTB10, ZDHHC11, ZDHHC14, ZYX
